Silenced gene: KHK
Species: Homo sapiens
Database: CM4AI KOLF21J CRISPRi Gene Perturbation Atlas, Harmonizome

Up-regulated genes (271):
ABCG8 ACSS1 ADGB ADPRHL1 AGXT2 AKR1B15 ALDH1A1 ALOX15 AMDHD1 AMDHD2 ANKRD36B ANKRD61 ANLN AOC1 AP2A2 APOBEC4 ARHGEF15 ARMS2 ASB6 ASIC4 ATP6V0B ATXN7L2 BAAT BAZ2A BCL6
BDKRB1 BEST1 BLM BMP5 BPIFB6 BTBD16 BTG4 BTNL2 C12orf42 C1orf162 C9orf152 CA1 CABP4 CACNG2 CALML6 CATSPERD CBFA2T3 CBY2 CC2D2B CCDC170 CCDC81 CCL5 CCNA1 CEACAM16 CER1
CFAP126 CFAP141 CFAP99 CHRNG CLDN9 CLEC14A CLIC2 CNTF CPED1 CRB1 CREB3L3 CRH CRX CTDSPL CTSO CXCR5 DDX11 DLX1 DRD4 E2F7 ELOVL1 EMP3 ENKUR ENPP6 ENTPD2
EPN3 EPX ERAL1 ETFDH ETNK2 F2RL2 FAM229A FAM9C FCRLB FLT3LG FMO4 FRK GABRR3 GBA3 GCNT3 GCOM1 GDPGP1 GH2 GOLGA8H GPR83 GRIN3B H3-4 H3C3 H4C6 HAL
HDC HDLBP HELLS HERC1 HIGD1C HMSD HOXD10 HSD17B13 HTR4 IFITM10 IL17C ITM2A KASH5 KCNE2 KCNV1 KIAA2013 KIF20A KIF25 KLRF1 KPNA3 KPNA7 LEKR1 LENG9 LGALS9 LHX1
LOC102724877 LONP1 LPO LRRC1 LRRC32 LRRC39 LRRIQ4 LY6G6D M6PR MAP4K4 MAPKAP1 MCHR2 MEIS1 MEOX2 MMP10 MMP13 MROH6 MSGN1 MTCL2 MUCL1 MUCL3 MYCBPAP MYL7 MYO7A NBPF20
NLRC3 NLRP10 NOL11 NPIPA6 NPIPA8 NTF4 NUTM1 NWD2 ODAPH OR2T8 OR52A5 OR9H1 OTP P2RX6 P2RY8 PADI3 PARP4 PARS2 PBOV1 PCDHA3 PCDHA6 PCDHGB4 PIMREG PLA2G2C PLAC1
PLCXD3 PLEKHN1 PLXNB1 POLR3G PORCN PPP1R16B PPP1R27 PRB2 PRDM16 PRDM7 PRELP PRR20G PRTN3 PSPN PTGER1 PTGFR PTH2R PTPRH PYCR3 QPRT RAB8B RABEPK RAD18 RAET1G RAG1
RALY RAPSN RASSF4 RDH16 RGS8 RNF122 RNF40 RORC RUFY4 SCAI SDR42E2 SERPINB3 SF3B5 SH3GLB1 SIL1 SIRT4 SLC14A2 SLC17A6 SLC22A31 SLC24A5 SLC25A12 SLC2A2 SLC30A10 SLC35D3 SLCO1C1
SMIM47 SPACA9 SPATA45 SPATS1 SPDYE6 SPMAP2 SPMIP3 SPNS2 STARD6 STK17B SVOP SYCP3 SYNE3 TBX3 TCEANC TCF23 TGFB3 TGM1 TGM5 THBS2 TIGIT TIMD4 TLR8 TMEM102 TMEM263
TMEM273 TMIE TMPPE TNFRSF6B TNFSF13B TPTE TRPC7 UFC1 UNC13C VPS4B WDR64 WIPF2 XIRP2 XKR3 ZMYND8 ZNF230 ZNF33A ZNF490 ZNF616 ZNF664-RFLNA ZPLD1
